Set: Abiraterone acetate_SW 1088
Species: Homo sapiens
Database: Harmonizome dataset Tahoe Therapeutics Tahoe 100M Perturbation Atlas
Description: Abiraterone acetate perturbation in SW 1088 cell line (Tahoe Therapeutics)
Set type: drug perturbation
Association: gene-drug perturbation associations by differential expression of gene following drug perturbation
Measurement: gene expression by RNA-seq

Increased expression (100):
- DDX1 (DEAD-box helicase 1)
- LOC112694756 (uncharaterized LOC112694756)
- CDH13 (cadherin 13)
- HYCC1 (hyccin PI4KA lipid kinase complex subunit 1)
- SLC2A1 (solute carrier family 2 member 1)
- PCBP2 (poly(rC) binding protein 2)
- PLEC (plectin)
- ITGA5 (integrin subunit alpha 5)
- ERO1A (endoplasmic reticulum oxidoreductase 1 alpha)
- NDRG1 (N-myc downstream regulated 1)
- RTN4 (reticulon 4)
- PHLDA1 (pleckstrin homology like domain family A member 1)
- MARCHF6 (membrane associated ring-CH-type finger 6)
- NRXN3 (neurexin 3)
- SLC6A6 (solute carrier family 6 member 6)
- COL7A1 (collagen type VII alpha 1 chain)
- FLNA (filamin A)
- COPA (coat protein complex I subunit alpha)
- HAPSTR1 (HUWE1 associated protein modifying stress responses)
- C1D (C1D nuclear receptor corepressor)
- TBL1XR1 (TBL1X/Y related 1)
- SMTN (smoothelin)
- FTH1 (ferritin heavy chain 1)
- GNA13 (G protein subunit alpha 13)
- NOL3 (nucleolar protein 3)
- HELZ (helicase with zinc finger)
- RPS19 (ribosomal protein S19)
- KLF7 (KLF transcription factor 7)
- TAPBP (TAP binding protein)
- ANXA2 (annexin A2)
- EEF2 (eukaryotic translation elongation factor 2)
- DDIT4 (DNA damage inducible transcript 4)
- CNOT1 (CCR4-NOT transcription complex subunit 1)
- ZMIZ1 (zinc finger MIZ-type containing 1)
- FLNB (filamin B)
- RIPK2 (receptor interacting serine/threonine kinase 2)
- CAPN2 (calpain 2)
- SYNPO (synaptopodin)
- HNRNPA1 (heterogeneous nuclear ribonucleoprotein A1)
- FLOT1 (flotillin 1)
- COL1A2 (collagen type I alpha 2 chain)
- MYH9 (myosin heavy chain 9)
- NAP1L1 (nucleosome assembly protein 1 like 1)
- BHLHE40 (basic helix-loop-helix family member e40)
- EIF3D (eukaryotic translation initiation factor 3 subunit D)
- BACE2 (beta-secretase 2)
- SHLD2 (shieldin complex subunit 2)
- ANXA5 (annexin A5)
- UBE3C (ubiquitin protein ligase E3C)
- DPY19L1 (dpy-19 like C-mannosyltransferase 1)
- VEGFA (vascular endothelial growth factor A)
- AKAP9 (A-kinase anchoring protein 9)
- FAM20C (FAM20C golgi associated secretory pathway kinase)
- CD55 (CD55 molecule (Cromer blood group))
- ITPR3 (inositol 1,4,5-trisphosphate receptor type 3)
- MLEC (malectin)
- DIP2C (DIP2 acetate--CoA ligase C (putative))
- SLC2A3 (solute carrier family 2 member 3)
- MAP2K1 (mitogen-activated protein kinase kinase 1)
- ACTN4 (actinin alpha 4)
- EIF4H (eukaryotic translation initiation factor 4H)
- PDGFC (platelet derived growth factor C)
- LIFR (LIF receptor subunit alpha)
- MMS19 (MMS19 cytosolic iron-sulfur assembly component)
- RPL5 (ribosomal protein L5)
- PDPK1 (3-phosphoinositide dependent protein kinase 1)
- ENO1 (enolase 1)
- FHIP1A (FHF complex subunit HOOK interacting protein 1A)
- ABLIM3 (actin binding LIM protein family member 3)
- B4GALT1 (beta-1,4-galactosyltransferase 1)
- TPI1 (triosephosphate isomerase 1)
- SMURF1 (SMAD specific E3 ubiquitin protein ligase 1)
- PDE4D (phosphodiesterase 4D)
- MACF1 (microtubule actin crosslinking factor 1)
- ORC4 (origin recognition complex subunit 4)
- USP7 (ubiquitin specific peptidase 7)
- ROCK1 (Rho associated coiled-coil containing protein kinase 1)
- DYNC2I1 (dynein 2 intermediate chain 1)
- ARLN (allregulin)
- REV3L (REV3 like, DNA directed polymerase zeta catalytic subunit)
- PDS5A (PDS5 cohesin associated factor A)
- TSC22D1 (TSC22 domain family member 1)
- CWF19L2 (CWF19 like cell cycle control factor 2)
- HNRNPH1 (heterogeneous nuclear ribonucleoprotein H1)
- GNB2 (G protein subunit beta 2)
- PDIA6 (protein disulfide isomerase family A member 6)
- TMED10 (transmembrane p24 trafficking protein 10)
- FAM133B (family with sequence similarity 133 member B)
- GSK3B (glycogen synthase kinase 3 beta)
- SLC7A11 (solute carrier family 7 member 11)
- TSC22D2 (TSC22 domain family member 2)
- TLK1 (tousled like kinase 1)
- TJP1 (tight junction protein 1)
- NFKBIZ (NFKB inhibitor zeta)
- CTIF (cap binding complex dependent translation initiation factor)
- RAB6A (RAB6A, member RAS oncogene family)
- RBM28 (RNA binding motif protein 28)
- STC2 (stanniocalcin 2)
- TIPARP (TCDD inducible poly(ADP-ribose) polymerase)
- FTO (FTO alpha-ketoglutarate dependent dioxygenase)

Decreased expression (100):
GAPDH, MT2A, HSP90B1, HLA-B, TGFBI, HSPA5, IGFBP7, B2M, CD44, EXT1, VIM, MAP1B, ANLN, DCBLD2, TFPI, H3-3B, RNF24, TPT1, HNRNPU, LOX, PTMA, MT1X, SERPINE2, PDIA4, NAMPT,
GOLGA4, RPL11, HIF1A, MTPN, ITFG1, TRA2A, ELL2, CHD9, PTPN14, HNRNPA2B1, SMYD3, SETD5, ZC3HAV1, CALD1, GBE1, AFF4, STAT1, SPARC, ANKRD17, MBNL1, CXCL3, TRIO, ARL6IP1, ZMYND8, IL6ST,
ERC2, LRRFIP1, STC1, NKTR, CAV1, SERPINE1, CALU, RSF1, CCNI, SRPK2, EIF4G2, TPM4, BRAF, WDPCP, ERRFI1, TOP2A, KMT2C, ACTG1, RUNX1, ZSWIM6, HIVEP3, SEPTIN7, COG5, CDKAL1, PKM,
CFDP1, CKAP5, P4HA1, LRBA, RPS24, DPYD, AP3B1, GFPT2, COL1A1, TMEM165, NIPBL, VCL, FUS, KHDRBS1, TMEM263, PRELID2, GLIS3, ADAMTS6, HSP90AA1, FBXL7, TMSB4X, TXNIP, CKAP2, GLG1, RBFOX2
